Organism: Homo sapiens
Source: Harmonizome dataset Tahoe Therapeutics Tahoe 100M Perturbation Atlas
Set type: drug perturbation
Association: gene-drug perturbation associations by differential expression of gene following drug perturbation
Measurement: gene expression by RNA-seq

Increased expression (100):
- VEGFA (vascular endothelial growth factor A)
- PLCB1 (phospholipase C beta 1)
- IGF2 (insulin like growth factor 2)
- SERPINA3 (serpin family A member 3)
- SAMD4A (sterile alpha motif domain containing 4A)
- TNS1 (tensin 1)
- DSPP (dentin sialophosphoprotein)
- FN1 (fibronectin 1)
- NKD1 (NKD inhibitor of Wnt signaling pathway 1)
- C3 (complement C3)
- SVIL (supervillin)
- EEF1A1 (eukaryotic translation elongation factor 1 alpha 1)
- MYH9 (myosin heavy chain 9)
- FAT1 (FAT atypical cadherin 1)
- MACF1 (microtubule actin crosslinking factor 1)
- RALGAPA2 (Ral GTPase activating protein catalytic subunit alpha 2)
- PTPRN2 (protein tyrosine phosphatase receptor type N2)
- AFDN (afadin, adherens junction formation factor)
- SMAD3 (SMAD family member 3)
- ITGA2 (integrin subunit alpha 2)
- LRRTM4 (leucine rich repeat transmembrane neuronal 4)
- HIVEP2 (HIVEP zinc finger 2)
- DHRS2 (dehydrogenase/reductase 2)
- UBR4 (ubiquitin protein ligase E3 component n-recognin 4)
- PLEC (plectin)
- IQSEC1 (IQ motif and Sec7 domain ArfGEF 1)
- TIMP1 (TIMP metallopeptidase inhibitor 1)
- DOCK4 (dedicator of cytokinesis 4)
- ITGB5 (integrin subunit beta 5)
- ASAP2 (ArfGAP with SH3 domain, ankyrin repeat and PH domain 2)
- RUNX1 (RUNX family transcription factor 1)
- BCL2L1 (BCL2 like 1)
- SPSB1 (splA/ryanodine receptor domain and SOCS box containing 1)
- COL7A1 (collagen type VII alpha 1 chain)
- SHB (SH2 domain containing adaptor protein B)
- ITPR2 (inositol 1,4,5-trisphosphate receptor type 2)
- DCBLD2 (discoidin, CUB and LCCL domain containing 2)
- TBC1D22A (TBC1 domain family member 22A)
- ABTB3 (ankyrin repeat and BTB domain containing 3)
- CHST15 (carbohydrate sulfotransferase 15)
- SORL1 (sortilin related receptor 1)
- FLNA (filamin A)
- ZMIZ1 (zinc finger MIZ-type containing 1)
- DOCK5 (dedicator of cytokinesis 5)
- DNAH17 (dynein axonemal heavy chain 17)
- PPARD (peroxisome proliferator activated receptor delta)
- GPAM (glycerol-3-phosphate acyltransferase, mitochondrial)
- ITGB1 (integrin subunit beta 1)
- ARHGAP9 (Rho GTPase activating protein 9)
- SLC2A3 (solute carrier family 2 member 3)
- MALT1 (MALT1 paracaspase)
- KIAA1217 (KIAA1217)
- SPTBN1 (spectrin beta, non-erythrocytic 1)
- EPAS1 (endothelial PAS domain protein 1)
- PRELID2 (PRELI domain containing 2)
- MT2A (metallothionein 2A)
- NFE2L1 (NFE2 like bZIP transcription factor 1)
- GRB10 (growth factor receptor bound protein 10)
- JAG1 (jagged canonical Notch ligand 1)
- ALPK2 (alpha kinase 2)
- CEMIP2 (cell migration inducing hyaluronidase 2)
- RPS18 (ribosomal protein S18)
- PACSIN2 (protein kinase C and casein kinase substrate in neurons 2)
- EIF4B (eukaryotic translation initiation factor 4B)
- SORBS1 (sorbin and SH3 domain containing 1)
- WDR1 (WD repeat domain 1)
- SPATS2L (spermatogenesis associated serine rich 2 like)
- TGFBR2 (transforming growth factor beta receptor 2)
- CEP250 (centrosomal protein 250)
- BRD4 (bromodomain containing 4)
- NPTN (neuroplastin)
- SF3B1 (splicing factor 3b subunit 1)
- GSE1 (Gse1 coiled-coil protein)
- PKP4 (plakophilin 4)
- LPCAT1 (lysophosphatidylcholine acyltransferase 1)
- LMCD1 (LIM and cysteine rich domains 1)
- TNS3 (tensin 3)
- ACSL5 (acyl-CoA synthetase long chain family member 5)
- FLNB (filamin B)
- BCAR3 (BCAR3 adaptor protein, NSP family member)
- PRKCZ (protein kinase C zeta)
- TNFSF14 (TNF superfamily member 14)
- NEDD4L (NEDD4 like E3 ubiquitin protein ligase)
- OPTN (optineurin)
- PTPRH (protein tyrosine phosphatase receptor type H)
- CTNND1 (catenin delta 1)
- DNMBP (dynamin binding protein)
- C1D (C1D nuclear receptor corepressor)
- CORO1C (coronin 1C)
- ACTN4 (actinin alpha 4)
- PRAG1 (PEAK1 related, kinase-activating pseudokinase 1)
- GIGYF2 (GRB10 interacting GYF protein 2)
- NCOR2 (nuclear receptor corepressor 2)
- DSCAM (DS cell adhesion molecule)
- RNF43 (ring finger protein 43)
- SLC16A3 (solute carrier family 16 member 3)
- SKI (SKI proto-oncogene)
- CLTB (clathrin light chain B)
- GALNT2 (polypeptide N-acetylgalactosaminyltransferase 2)
- HDAC4 (histone deacetylase 4)

Decreased expression (100):
AHSG, AKAP12, GPC3, TPT1, HSP90B1, GAPDH, FNDC3B, APOA2, RPS6, HSPD1, RPS24, SLC38A2, CP, HSP90AB1, PLIN2, GPC6, RPS8, EHBP1, FBF1, ROBO1, HSP90AA1, RPL35A, SCD, RPL11, GMDS,
HSPA5, ENO1, RPLP1, GNAS, PABPC1, FTL, TMEM123, GK, RPLP0, RPL34, RPL37A, CPE, PLOD2, TMSB10, ZBTB20, DTNA, HMGA1, NPAS2, RPS27A, RPS25, TPM4, SOD2, ASPH, PERP, CANX,
RPS12, ATP1B1, NAP1L1, MAGI2, RPL31, MKLN1, MARCKS, AMBP, TM4SF1, PEG3, LYZ, PTTG1IP, SDC4, TFPI, RAB1A, RPS23, EML4, EIF1, SOX5, ACSL4, RPL9, RPL5, PTCHD4, RPL12, CCL20,
PDIA3, RPL26, ARIH1, MAN1A1, RPL37, WDR45B, RPS16, STAU1, ARID4B, SLC38A1, RPS13, RPS6KA3, PNRC1, TRIM26, HSPH1, NPR2, RPS29, RPS14, UBC, STK17A, PTBP3, ZFAND3, RPS19, LOC112694756, RPLP2

Gene list: Adenosine_HepG2/C3A
Adenosine perturbation in HepG2/C3A cell line (Tahoe Therapeutics)
